# Lomustine-4.2 mg/kg in Corn Oil-Rat-Bone marrow-1d

Organism: Rattus norvegicus
Source: Enrichr library DrugMatrix
Set type: genes differentially expressed in rat or human cells and tissues after a compound
Resource: https://ntp.niehs.nih.gov/drugmatrix/

Up-regulated or higher (300):
Smox, Pom121, ARD1, Slc6a18, Ythdf1, Hemgn, Sms, Fam111a, Wbp2, Tpt1, Pcna, Gsta2, Hnrnpf, Hmga2, Inpp5f, Pitpnm1, Dennd4b, Padi3, Pcyt1a, Stmp1, Cib1, Idh3g, Smco4, Gadd45a, Adra2b,
Ybx1, Kcnt1, Aif1, Kmt2b, S100b, Kifc1, Capn15, Kcna2, LOC682398, Alox15, Dazap1, Mrpl18, Phospho1, Rpl12, Nrbp1, Lgals3bp, Tpsb2, Dynll1, Arhgap8, Baz1b, Pcsk7, Sap18, Abtb2, Prpsap2, Gtpbp2,
Cxhxorf38, P2rx2, Brd2, Cc2d1b, Exoc3l4, Trak2, Psmc1, Urah, Erp29, Hipk1, Slc25a21, Araf, Fancd2, Anapc15, Foxa3, Als2cl, Chst10, Tmem256, Khk, Mrps35, Lsp1, Vps29, Brd4, Chd3, Psmd13,
Taldo1, Fam89b, Pcmtd2, Farsb, Eef1b2, Deaf1, Banf1, Polr2i, Cln6, Srd5a3, Emc6, Gypc, Thpol1, Bap1, Minpp1, Kti12, Sp140, Wdr45, Cyb5a, Syk, Dohh, Serpina3m, Ptpn18, Creg1, Gpsm3,
Rps17, Faap24, Cndp1, Tnf, Cotl1, Emc3, Ypel3, Adora1, Nptxr, Cox14, Id1, Efnb3, Orm1, Mcpt1, Tmcc2, Cyp1b1, Scoc, Ndufb8, Pklr, Ubqln4, Slc7a1, Stat2, Marf1, Tgfbr1, Rpl21,
Pts, Grn, Amfr, Sert1, Mgat3, RGD1561181, Atp13a1, Arrdc1, Tap1, Gldc, H1f0, Smad5, Rai14, Zfp414, Bsdc1, Mpp1, Eif2s1, Nsun2, Ywhag, Hmox1, Ifrd2, Gstp1, Atp1a3, Lyar, Rpl29,
Luc7l2, Atp6v1c1, Pfkl, Setd1a, Col1a1, Isca2, Papss1, LOC685548, Id3, Anapc2, Mybl2, Mov10, Alad, Usf2, Gnb1, Ghdc, Zranb3, Ddx27, Stx1b, Pmvk, C1qa, Kat2b, Dpf1, Polr2c, Pld2,
Hbs1l, Nipsnap1, Sumo3, Psmd3, Psme4, Srsf11, Lamtor1, Cmpk2, Nlgn2, Capn9, Mag, Usp2, Prelid1, Txnip, Sdhb, Dnase1l3, Tle5, Zfp219, Map2k5, Mrps5, Ubl4a, Acyp1, Git2, Lyz2, Tmem50a,
Acta2, Lig1, Rpl39, Dapk1, Adra1b, Tnfsf12, Clybl, Sparc, Hal, Hdac1, Ucp2, Ccng1, Ap2m1, Ncln, Naxe, Lrba, Atg101, Bcas2, Arl4a, Tjap1, Serpini2, Rhoc, Bach1, Dusp2, Baat,
Flna, Psmc4, Dhrs1, Slc14a1, Fbl, Nedd4, Cdkn3, Asic3, Rnf10, Manbal, Bnip3l, Msrb1, Atg16l1, Numa1, Fip1l1, Mkrn1, Ifit1, Agpat1, Isca1, Katnbl1, Prf1, Rps3a, Spc24, Abcb6, Zc3h10,
Gda, Trappc1, Kel, Ppm1f, Arid2, Ptp4a3, Slpi, Akr1a1, Mdc1, Slc7a7, Cd36, Rapsn, Pik3cd, Gata1, Odc1, Gss, Ppp1cc, Ints13, Pkd2, Sae1, Itm2c, Ppp1ca, RT1-DMb, Ncaph2, Cd320,
Atp6v0b, Kmt5c, Pabir1, Fabp4, Limd2, Mob2, Cdr2, Fam120a, Rgr, Ibsp, Psmb3, Fth1, Fermt3, Prph, Fnbp4, Pip5k1c, Alpk3, Gatad2b, Gpnmb, Map3k12, Puf60, Lsm8, Kcnn4, Kansl2, Prdx2

Down-regulated or lower (300):
Abtb1, Acly, Adora3, Afg3l2, Auh, Ahcy, Akap17a, Akt1, Alas2, Anapc5, Ankrd10, Ankrd13c, Anp32e, Anxa1, Ap1s2, Arhgdib, Arl6ip5, Arl8b, Atp2b1, Atp5f1a, Atp5f1c, Atp5mc1, Atp5mc2, Atp5mc3, Atp6ap2,
Atp6v1a, B3GNT1, Babam2, Bcap31, Bpgm, Brk1, Brox, Bst1, Btbd1, Bzw2, C17h6orf62-ps1, Ca2, Calm2, Calm3, Cavin2, Cblb, Ccl6, Ccni, Cd37, Cd44, Cd63, Cd74, Cdc42, Cdc50a, Cdca4,
Cdv3l1, Ceacam1, Cenpt, Cept1, Cfap20, Cfl1, Cggbp1, Chchd3, Chmp5, Ciao2b, Clta, Cltc, Cnot10, Commd8, Copa, Copb2, Cox5a, Coxfa4l3, Cr1l, Cstb, Ctbp1, Cul3, Cxcl12, Cxxc5, Ddx54,
Ddx6, Derl1, Diaph1, Dnajc9, Dnmt1, Dstn, Dusp7, Dync1i2, Eif4e, Eif5, Eif5b-ps1, Emb, Emc10, Eri1, F5, Fbxw5, Fcna, Fcnb, Fem1b, Fgf9, Fgl2, Fhl1, Gabarap, Gdi2, Glcci1,
Glul, Gmfg, Gripap1, H2ax, Haus4, HIAT1, Hmgb1, Hmgb2, Hmgn1, Hmgn3, Hnrnpk, Hnrnpm, Hopx, Hp, Hprt1, Hrg, Hspa5, Hspa8, Hspe1, Ifngr1, Igfbp5, Ilk, Immt, Jchain, Krcc1,
Lcn2, Lcp1, Ldhal1, Lgals3, Lig4, LOC366772, LOC690109, Lsm14a, Lsm5, Ltap1, Macroh2a1, Mdh2, Memo1, Mgst1, Mier1, Mki67, Mmp9, Mrfap1, Mrps23, Msl1, Mthfd2, Mxd4, Myh9, Ncapd2, Ndel1,
Ndufv2, Nek9, Nfe2, Nfe2l2, Cbfb, Nme2, Npm1, Npy, Nup107, Ostf1, Pacc1, Pcbp1, Pdia3, Pdlim1, Pecr, Pgam1, Pgk1, Phb2, Plac8, Plbd1, Pon2, Ppp1cb, Prg2, Prr13, Psma4,
Psma6, Psme2, Ptcd3, Ptpn11, Ptpn6, Qki, Rab27a, Rab5if, Rab6a, Rack1, Ran, Ranbp9, Rbbp7, Rbis, Rbm10, Rbm39, Rbm8a, Rere, Rfx1, Rilpl2, Rmi1, Rnasek, Rnasel, Rnaset2, Rnf130,
Rnpc3, Rpl10, Rpl23, Rpl32, Rpl6, Rps10, Rps11, Rps15, Rps19, Rps6, Rps8, Rpsa, RT1-Da, Runx1, S100a4, Sdcbp, Sec11a, Secisbp2l, Selenof, Selenoh, Selenow, Sephs2, Serf2, Sertad2, Sf3b3,
Sfpq, Sh3bgrl3, Skap2, Slc30a9, Slc40a1, Snrnp27, Snrpb, Snrpel1, Snw1, Snx3, Snx5, Sod1, Sod2, Son, Spcs3, Sptbn1, Srgn, Ssr2, Stard7, Stk38, Stmn1, Stt3b, Sub1, Swi5, Sypl1,
Syvn1, Tacr1, Tagln2, Tardbp, Tbce, Tcp1, Tfam, Tfrc, Tgoln2, Thada, Tln1, Tmed2, Tmed7, Tmed9, Tmem14c, Tnfsf13, Top1, Topbp1, Tprg1l, Tram1, Trappc13, Trim27, Tsc22d4, Tspan3, Tuba1b,
Tubb5, Txn1, Tyrobp, Uba2, Ube2b, Ube2j2, Ubl3, Uhrf2, Uqcrh, Use1, Usp32, Usp33, Vdac3, Vim, Vwf, Wdr1, Wdr13, Wipf1, Xpo1, Ybx3, Ywhah, Zc3h15-ps3, Zfand6, Zfc3h1, Zfp36l1
